Organism: Homo sapiens
Source: Harmonizome dataset Tahoe Therapeutics Tahoe 100M Perturbation Atlas
Set type: drug perturbation
Association: gene-drug perturbation associations by differential expression of gene following drug perturbation
Measurement: gene expression by RNA-seq

Increased expression (100):
- ITGB1 (integrin subunit beta 1)
- SPAG9 (sperm associated antigen 9)
- MKI67 (marker of proliferation Ki-67)
- PABPC1 (poly(A) binding protein cytoplasmic 1)
- ERO1A (endoplasmic reticulum oxidoreductase 1 alpha)
- RHOA (ras homolog family member A)
- SYNE2 (spectrin repeat containing nuclear envelope protein 2)
- SCD (stearoyl-CoA desaturase)
- YWHAZ (tyrosine 3-monooxygenase/tryptophan 5-monooxygenase activation protein zeta)
- ANXA1 (annexin A1)
- COL3A1 (collagen type III alpha 1 chain)
- HSP90AB1 (heat shock protein 90 alpha family class B member 1)
- H1-0 (H1.0 linker histone)
- TXNRD1 (thioredoxin reductase 1)
- EEF1A1 (eukaryotic translation elongation factor 1 alpha 1)
- TFRC (transferrin receptor)
- GOLGA4 (golgin A4)
- IQGAP1 (IQ motif containing GTPase activating protein 1)
- EIF4G2 (eukaryotic translation initiation factor 4 gamma 2)
- EMP1 (epithelial membrane protein 1)
- RAD21 (RAD21 cohesin complex component)
- EZR (ezrin)
- RTN4 (reticulon 4)
- GAPDH (glyceraldehyde-3-phosphate dehydrogenase)
- UBC (ubiquitin C)
- KLF7 (KLF transcription factor 7)
- GAP43 (growth associated protein 43)
- RALY (RALY heterogeneous nuclear ribonucleoprotein)
- RPL3 (ribosomal protein L3)
- ASPM (assembly factor for spindle microtubules)
- DST (dystonin)
- TRIP12 (thyroid hormone receptor interactor 12)
- SMCHD1 (structural maintenance of chromosomes flexible hinge domain containing 1)
- PCBP2 (poly(rC) binding protein 2)
- NUCKS1 (nuclear casein kinase and cyclin dependent kinase substrate 1)
- RPL4 (ribosomal protein L4)
- EIF4A1 (eukaryotic translation initiation factor 4A1)
- G2E3 (G2/M-phase specific E3 ubiquitin protein ligase)
- TOP2A (DNA topoisomerase II alpha)
- ANLN (anillin, actin binding protein)
- B2M (beta-2-microglobulin)
- MB21D2 (Mab-21 domain containing 2)
- CAP1 (cyclase associated actin cytoskeleton regulatory protein 1)
- TMPO (thymopoietin)
- RHOH (ras homolog family member H)
- ELF2 (E74 like ETS transcription factor 2)
- ATAD2 (ATPase family AAA domain containing 2)
- CANX (calnexin)
- XRCC6 (X-ray repair cross complementing 6)
- ATP9B (ATPase phospholipid transporting 9B)
- CXADR (CXADR cell adhesion molecule)
- UBE2D3 (ubiquitin conjugating enzyme E2 D3)
- TPTE (transmembrane phosphatase with tensin homology)
- CKAP5 (cytoskeleton associated protein 5)
- MORF4L1 (mortality factor 4 like 1)
- ATP5F1B (ATP synthase F1 subunit beta)
- NAMPT (nicotinamide phosphoribosyltransferase)
- UPP1 (uridine phosphorylase 1)
- MAPRE1 (microtubule associated protein RP/EB family member 1)
- PTMA (prothymosin alpha)
- WEE1 (WEE1 G2 checkpoint kinase)
- SYNCRIP (synaptotagmin binding cytoplasmic RNA interacting protein)
- POTEF (POTE ankyrin domain family member F)
- ECT2 (epithelial cell transforming 2)
- YWHAB (tyrosine 3-monooxygenase/tryptophan 5-monooxygenase activation protein beta)
- PGK1 (phosphoglycerate kinase 1)
- IGF2 (insulin like growth factor 2)
- PITPNB (phosphatidylinositol transfer protein beta)
- HNRNPH3 (heterogeneous nuclear ribonucleoprotein H3)
- CSDE1 (cold shock domain containing E1)
- VAPA (VAMP associated protein A)
- TMSB4X (thymosin beta 4 X-linked)
- RBPJ (recombination signal binding protein for immunoglobulin kappa J region)
- NCAPH (non-SMC condensin I complex subunit H)
- TIMELESS (timeless circadian regulator)
- NSD3 (nuclear receptor binding SET domain protein 3)
- BAZ2A (bromodomain adjacent to zinc finger domain 2A)
- PSMC6 (proteasome 26S subunit, ATPase 6)
- ZFP36L1 (ZFP36 like 1 zinc finger CCCH-type)
- PPP2R5E (protein phosphatase 2 regulatory subunit B'epsilon)
- USP53 (ubiquitin specific peptidase 53)
- PDS5A (PDS5 cohesin associated factor A)
- INSIG2 (insulin induced gene 2)
- LRBA (LPS responsive beige-like anchor protein)
- COLEC11 (collectin subfamily member 11)
- SF1 (splicing factor 1)
- RACGAP1 (Rac GTPase activating protein 1)
- LARP4B (La ribonucleoprotein 4B)
- GNAI3 (G protein subunit alpha i3)
- ILF3 (interleukin enhancer binding factor 3)
- SEMA3C (semaphorin 3C)
- ACTN4 (actinin alpha 4)
- VCP (valosin containing protein)
- HIF1A (hypoxia inducible factor 1 subunit alpha)
- FUT8 (fucosyltransferase 8)
- SACS (sacsin molecular chaperone)
- NBEAL1 (neurobeachin like 1)
- PJA2 (praja ring finger ubiquitin ligase 2)
- RAI1 (retinoic acid induced 1)
- PPM1A (protein phosphatase, Mg2+/Mn2+ dependent 1A)

Decreased expression (100):
- ERBB4 (erb-b2 receptor tyrosine kinase 4)
- IMMP2L (inner mitochondrial membrane peptidase subunit 2)
- CDH10 (cadherin 10)
- CADM2 (cell adhesion molecule 2)
- CTNNA2 (catenin alpha 2)
- COL11A1 (collagen type XI alpha 1 chain)
- ROBO1 (roundabout guidance receptor 1)
- COL5A2 (collagen type V alpha 2 chain)
- ADGRL2 (adhesion G protein-coupled receptor L2)
- RBMS3 (RNA binding motif single stranded interacting protein 3)
- CDH6 (cadherin 6)
- NTM (neurotrimin)
- GPC3 (glypican 3)
- PCLO (piccolo presynaptic cytomatrix protein)
- MED13L (mediator complex subunit 13L)
- MAML2 (mastermind like transcriptional coactivator 2)
- TSC22D2 (TSC22 domain family member 2)
- ZEB2 (zinc finger E-box binding homeobox 2)
- UACA (uveal autoantigen with coiled-coil domains and ankyrin repeats)
- ADGRV1 (adhesion G protein-coupled receptor V1)
- RAPGEF2 (Rap guanine nucleotide exchange factor 2)
- HS3ST5 (heparan sulfate-glucosamine 3-sulfotransferase 5)
- PCDH9 (protocadherin 9)
- PARD3B (par-3 family cell polarity regulator beta)
- MYO10 (myosin X)
- KCTD16 (potassium channel tetramerization domain containing 16)
- HSP90B1 (heat shock protein 90 beta family member 1)
- LRRC4C (leucine rich repeat containing 4C)
- PHIP (PHIP subunit of CUL4-Ring ligase complex)
- BMPR1A (bone morphogenetic protein receptor type 1A)
- DOCK5 (dedicator of cytokinesis 5)
- BACH2 (BACH transcriptional regulator 2)
- SHROOM3 (shroom family member 3)
- ANKRD33B (ankyrin repeat domain 33B)
- NHSL1 (NHS like 1)
- PGAP1 (post-GPI attachment to proteins inositol deacylase 1)
- ADGRL3 (adhesion G protein-coupled receptor L3)
- TRPS1 (transcriptional repressor GATA binding 1)
- CDH19 (cadherin 19)
- NCAM2 (neural cell adhesion molecule 2)
- SEMA3A (semaphorin 3A)
- NEBL (nebulette)
- PRPF40A (pre-mRNA processing factor 40A)
- PRTG (protogenin)
- PRELID2 (PRELI domain containing 2)
- RBM20 (RNA binding motif protein 20)
- RERE (arginine-glutamic acid dipeptide repeats)
- LHFPL6 (LHFPL tetraspan subfamily member 6)
- SAMD4A (sterile alpha motif domain containing 4A)
- FNDC3B (fibronectin type III domain containing 3B)
- SLIT2 (slit guidance ligand 2)
- MBD5 (methyl-CpG binding domain protein 5)
- VPS13B (vacuolar protein sorting 13 homolog B)
- HMCN1 (hemicentin 1)
- MPG (N-methylpurine DNA glycosylase)
- NIPBL (NIPBL cohesin loading factor)
- PPP1R12A (protein phosphatase 1 regulatory subunit 12A)
- KMT2E (lysine methyltransferase 2E (inactive))
- SIPA1L3 (signal induced proliferation associated 1 like 3)
- HS6ST2 (heparan sulfate 6-O-sulfotransferase 2)
- RASAL2 (RAS protein activator like 2)
- TENM2 (teneurin transmembrane protein 2)
- CSMD3 (CUB and Sushi multiple domains 3)
- CTNNA3 (catenin alpha 3)
- OSBPL10 (oxysterol binding protein like 10)
- HSP90AA1 (heat shock protein 90 alpha family class A member 1)
- METAP2 (methionyl aminopeptidase 2)
- LIN28B (lin-28 RNA binding posttranscriptional regulator B)
- PRKAG2 (protein kinase AMP-activated non-catalytic subunit gamma 2)
- PDE3A (phosphodiesterase 3A)
- HDAC9 (histone deacetylase 9)
- WWC2 (WW and C2 domain containing 2)
- GSE1 (Gse1 coiled-coil protein)
- SLC44A5 (solute carrier family 44 member 5)
- GULP1 (GULP PTB domain containing engulfment adaptor 1)
- CSNK1A1 (casein kinase 1 alpha 1)
- MLLT10 (MLLT10 histone lysine methyltransferase DOT1L cofactor)
- TENM3 (teneurin transmembrane protein 3)
- DYRK1A (dual specificity tyrosine phosphorylation regulated kinase 1A)
- PRKD1 (protein kinase D1)
- DLG1 (discs large MAGUK scaffold protein 1)
- NPAS3 (neuronal PAS domain protein 3)
- PLPP1 (phospholipid phosphatase 1)
- BMPR2 (bone morphogenetic protein receptor type 2)
- MARCKS (myristoylated alanine rich protein kinase C substrate)
- IGF1R (insulin like growth factor 1 receptor)
- UTRN (utrophin)
- TOX (thymocyte selection associated high mobility group box)
- DDAH1 (dimethylarginine dimethylaminohydrolase 1)
- NAP1L1 (nucleosome assembly protein 1 like 1)
- ARHGAP24 (Rho GTPase activating protein 24)
- CHD1 (chromodomain helicase DNA binding protein 1)
- PDGFC (platelet derived growth factor C)
- TNRC6A (trinucleotide repeat containing adaptor 6A)
- FOXO1 (forkhead box O1)
- ROBO2 (roundabout guidance receptor 2)
- FOXP2 (forkhead box P2)
- CDH4 (cadherin 4)
- SMG1 (SMG1 nonsense mediated mRNA decay associated PI3K related kinase)
- JARID2 (jumonji and AT-rich interaction domain containing 2)

Set: Pitavastatin (Calcium)_NCI-H661
Pitavastatin (Calcium) perturbation in NCI-H661 cell line (Tahoe Therapeutics)
